Organism: Homo sapiens
Source: Harmonizome dataset LINCS L1000 CMAP CRISPR Knockout Consensus Signatures
Set type: gene perturbation
Association: gene-gene associations by differential expression of gene A following perturbation of gene B
Measurement: gene expression by L1000 assay

Increased expression (250):
HSPA1A, MBOAT7, ADO, WDR7, SPRED2, FN1, AKR1C2, KRT7, IRS1, TIMP1, NOTCH2NLA, PDGFC, TNFRSF10B, LAMB3, FGG, CYP1B1, GLA, CCND1, AZGP1, ANKRD11, NEAT1, G0S2, AMIGO2, AKR1C1, TRIO,
NBPF10, SLC20A1, SLIT2, SLC39A6, SPG7, CP, ACADVL, H2BC12, ABCC3, WASL, GNAS, FTH1, UBR4, CYTH1, PEG10, CCND2, GOLGA8A, BRD4, FGB, BPIFA1, STIP1, MSMB, KRT17, DIPK1A, SUGP2,
SLC2A6, GNA11, LY6E, SETBP1, PLXNA1, ISG15, SLC38A1, TIMP3, EGR2, DNMT1, PIEZO1, ACSL3, DGKD, FHL2, COL16A1, PLAAT3, PTPRE, SCG5, VTCN1, MEIS1, TXNRD1, TBC1D9B, CHD4, SLC75A1, HMOX1,
INPPL1, NXN, TTC39A, NXF1, NFATC3, AMOTL2, PSMD2, SKIC2, AGRN, SPINK1, PILRB, STC2, GAREM1, EMP3, ENTPD4, FZD2, ARAP1, LPCAT1, NAA15, REEP1, INPP4B, MLPH, IFI6, PLXNB2, SETD5,
CAMKK2, CTSL, NADK, HIC2, PLK2, B4GALT5, IER5, STK25, KLC1, AP3D1, TP53BP2, SMAD7, FGA, FLRT3, FBN2, CDKN1A, ASNS, BST2, PRKCZ, PKD1P1, DGS2, CUX1, ZNF512B, CCNL2, DMXL2,
MAEA, P4HTM, CAPN2, SCAF4, SIDT2, TFPI2, CHST15, EML3, FADS3, OBSL1, SLC4A2, BAD, TIMM17B, CAMTA2, HOMER3, APLP2, ENC1, NUDT9, SHB, OSBPL10, BRD2, EGR1, ACIN1, NARS1, PNN,
MEIS2, RABEP2, RHOD, EXOC7, SF3B2, MICAL1, EIF4G3, SMURF1, RPL10, SLC35D1, CREB1, GOLM1, MED13, SLC7A5, SNRNP70, TCERG1, RTN3, HGS, PIKFYVE, LIF, CDIPT, SEMA3C, DYNLL1, MTA1, ABCB6,
ADIPOR2, REC8, LPIN2, GADD45A, HSPA6, SPATA20, MAPK8IP3, PDPK1, ZSWIM8, LPAR2, MYC, ADCY9, SIRPA, SDC4, TGFBI, BAZ2A, GEM, PRSS23, ELF4, ATP1B1, EIF3B, NOP2, MLF2, DRAP1, FAM110B,
ZDHHC7, TYK2, NISCH, TNK2, PICALM, PTP4A3, KANK2, ATG2A, MBTPS1, ACSL1, RGS16, ATP13A3, IRAK1, SOX4, AMDHD2, NFAT5, IGF2R, SOBP, DRAM1, C3, EPHA2, IFI30, SEC16A, LAMC2, FOXD1,
ELAC2, ZZEF1, SRRT, DDAH1, JMJD1C, HELZ, SNAI2, SGSM2, RAF1, PAFAH1B1, COX8A, IP6K2, FAM193A, TGFB1, RRBP1, INHBB, MIR22HG, ARFGAP3, ME3, MAGEA3, H2BC5, C4BPA, ABHD2, DYNC1LI2, JMJD6

Decreased expression (249):
S100A7 FAR2 FABP5 CLEC2B ID4 GPM6B TYRP1 RNASE6 NTS ADD3 FZD6 GJA1 MMP12 NEBL MAP7 PLS3 SPRR1B CXCL12 SELL ERAP2 OPHN1 IFITM1 MAL CLCA4 LY6D
NRN1 CD48 PECR KRCC1 DCK LXN CD59 KRT20 B3GNT2 CD200 PI3 CTSS S100A9 LGALS13 BHLHE41 PLP1 SAMSN1 CSGALNACT1 FCGBP FABP7 CD69 NUP37 RGS1 CFI HSPB1
GCA SPRR3 SOSTDC1 MAP2K6 SKAP2 BMX SPRR1A S100B BCL2A1 AOC1 MDFIC DLGAP5 STOM HLA-DRA RPP40 KRT13 HBB IFI16 DNTT TNFSF10 CXADR SET CXCL14 ATRAID SERPINB9
RMND1 CEMIP MMP3 SCD5 FAM171A1 RBM3 ENPP4 RCAN1 LPAR6 ADIRF CST7 METRN S100A12 GYPC CLCA1 ARHGAP15 ACOX2 HOXB7 CCNG1 CD52 TFDP2 GPA33 FABP1 TXNDC9 SLC39A8
MAT2B HEY1 BMP4 COMMD8 SPINK5 OLFM4 CETN2 CCNA2 GSTO1 AKT3 CRELD2 SPRR2B PSMD10 PEX2 ABCG2 APIP FERMT1 SPON1 TOX QRSL1 HSPA2 PTPRZ1 SSBP2 GIMAP6 TPD52L1
MUC2 SLC35A5 NMRK1 RBBP4 EVI2A CRABP1 ICA1 TMEM47 S100P HPGD ADAMDEC1 KRT6A PRKACB DARS1 RHOH CD2 TPM4 COX7B EMP2 ACE2 SPINK4 HSD11B2 PADI2 DNASE1L3 PCSK1
MRPS18B PCSK1N TSNAX ARPC5 ATP5F1C BMP7 MCTP1 SULT1B1 ASCL1 SIRT5 DCUN1D4 EAPP ESD BAALC ESRP1 PRKCH LEFTY1 PDIA3 MRPS33 MCUB DMAC2L SPINT2 KRT1 MME UQCRC2
APOBEC3B FGFR3 PRKD3 MRPL39 RSL24D1 BCL11A CASP1 ATG5 CYTIP LCP1 F2RL1 TCEA1 LRRC19 SERPINB4 ITGB3 PLGRKT RUBCNL MRPL42 ATP10B AK4 ABHD10 MMRN1 SKIC8 EIF3M IL16
ENPP2 PDE4B FXYD3 RCN2 SOX10 KLK8 MALL THBD ANXA1 MCTS1 ME2 PDK1 RPL36 ALDH5A1 HSBP1 RSL1D1 PLPBP GPR183 NDUFB5 ZNHIT3 FLI1 MAD2L1 RPA3 SKP1 CPVL
PITX1 LY96 PRIM1 IL13RA2 NOX1 MGP BUB1 TMEM38B NDN PELI2 ADAT1 CDC42 CLDN8 MNDA SLC6A8 RXYLT1 CSTA EIF3I BBOX1 SPC25 MREG DAXX DHRS3 MRPS16

Gene set: CYP3A7
cytochrome P450, family 3, subfamily A, polypeptide 7. This gene encodes a member of the cytochrome P450 superfamily of enzymes, which participate in drug metabolism and the synthesis of cholesterol, steroids and other lipids. This enzyme hydroxylates testosterone and dehydroepiandrosterone 3-sulphate, which is involved in the formation of estriol during pregnancy. This gene is part of a cluster of related genes on chromosome 7q21.1. Naturally-occurring readthrough transcription occurs between this gene and the downstream CYP3A51P pseudogene and is represented by GeneID:100861540. [provided by RefSeq, Jan 2015] (NCBI Entrez Gene Database, 1551)
Link: https://ncbi.nlm.nih.gov/gene/1551
